Organism: Homo sapiens
Source: Enrichr library LINCS L1000 Chem Pert
Set type: genes differentially expressed after treatment with a drug or compound
Resource: https://clue.io/

Up-regulated or higher (119):
- ABCA4 (ATP binding cassette subfamily A member 4)
- ACTL7A (actin like 7A)
- ADGRG1 (adhesion G protein-coupled receptor G1)
- ADH5 (alcohol dehydrogenase 5 (class III), chi polypeptide)
- AGFG2 (ArfGAP with FG repeats 2)
- AHR (aryl hydrocarbon receptor)
- AIF1 (allograft inflammatory factor 1)
- ALG12 (ALG12 alpha-1,6-mannosyltransferase)
- ALMS1 (ALMS1 centrosome and basal body associated protein)
- ALPG (alkaline phosphatase, germ cell)
- ANGPT2 (angiopoietin 2)
- ANK1 (ankyrin 1)
- AP2S1 (adaptor related protein complex 2 subunit sigma 1)
- APEH (acylaminoacyl-peptide hydrolase)
- APOE (apolipoprotein E)
- ARHGAP19 (Rho GTPase activating protein 19)
- ARID4B (AT-rich interaction domain 4B)
- ARSD (arylsulfatase D)
- ASMTL (acetylserotonin O-methyltransferase like)
- ASPN (asporin)
- ATP11B (ATPase phospholipid transporting 11B (putative))
- ATP1B1 (ATPase Na+/K+ transporting subunit beta 1)
- ATP6V0E1 (ATPase H+ transporting V0 subunit e1)
- BDH2 (3-hydroxybutyrate dehydrogenase 2)
- BRD3OS (BRD3 opposite strand)
- BTG3 (BTG anti-proliferation factor 3)
- CACNA1G (calcium voltage-gated channel subunit alpha1 G)
- CAPRIN1 (cell cycle associated protein 1)
- CASC3 (CASC3 exon junction complex subunit)
- CAST (calpastatin)
- CCKBR (cholecystokinin B receptor)
- CCND2 (cyclin D2)
- CD163 (CD163 molecule)
- CD164 (CD164 molecule)
- CD84 (CD84 molecule)
- CDC42EP1 (CDC42 effector protein 1)
- CDH3 (cadherin 3)
- CEP76 (centrosomal protein 76)
- CPD (carboxypeptidase D)
- CSF3R (colony stimulating factor 3 receptor)
- CTNNAL1 (catenin alpha like 1)
- CWH43 (cell wall biogenesis 43 C-terminal homolog)
- CXCR4 (C-X-C motif chemokine receptor 4)
- CYP2E1 (cytochrome P450 family 2 subfamily E member 1)
- DDB1 (damage specific DNA binding protein 1)
- DNAJA2 (DnaJ heat shock protein family (Hsp40) member A2)
- DNMT1 (DNA methyltransferase 1)
- DYNC1LI2 (dynein cytoplasmic 1 light intermediate chain 2)
- EIF3A (eukaryotic translation initiation factor 3 subunit A)
- ENPEP (glutamyl aminopeptidase)
- ERG28 (ergosterol biosynthesis 28 homolog)
- FLJ42627 (uncharacterized LOC645644)
- GABRP (gamma-aminobutyric acid type A receptor subunit pi)
- GHR (growth hormone receptor)
- GRK6 (G protein-coupled receptor kinase 6)
- GYS1 (glycogen synthase 1)
- HSPH1 (heat shock protein family H (Hsp110) member 1)
- HUNK (hormonally up-regulated Neu-associated kinase)
- HUS1 (HUS1 checkpoint clamp component)
- IFNAR1 (interferon alpha and beta receptor subunit 1)
- IFT122 (intraflagellar transport 122)
- IFT81 (intraflagellar transport 81)
- IGF1R (insulin like growth factor 1 receptor)
- IGHMBP2 (immunoglobulin mu DNA binding protein 2)
- IL16 (interleukin 16)
- IMPG1 (interphotoreceptor matrix proteoglycan 1)
- INO80B (INO80 complex subunit B)
- ITGA8 (integrin subunit alpha 8)
- ITGB1BP1 (integrin subunit beta 1 binding protein 1)
- KATNA1 (katanin catalytic subunit A1)
- KDELR2 (KDEL endoplasmic reticulum protein retention receptor 2)
- KDM4A (lysine demethylase 4A)
- KIR2DS5 (killer cell immunoglobulin like receptor, two Ig domains and short cytoplasmic tail 5)
- KLHL26 (kelch like family member 26)
- KNG1 (kininogen 1)
- LAMP2 (lysosome associated membrane protein 2)
- LDLRAP1 (low density lipoprotein receptor adaptor protein 1)
- LEPR (leptin receptor)
- LIG3 (DNA ligase 3)
- LILRA2 (leukocyte immunoglobulin like receptor A2)
- LMO4 (LIM domain only 4)
- LONP2 (lon peptidase 2, peroxisomal)
- MPZL1 (myelin protein zero like 1)
- MRM1 (mitochondrial rRNA methyltransferase 1)
- NKAPD1 (NKAP domain containing 1)
- NRXN2 (neurexin 2)
- NTRK1 (neurotrophic receptor tyrosine kinase 1)
- OSBPL7 (oxysterol binding protein like 7)
- PAX4 (paired box 4)
- PCDH1 (protocadherin 1)
- PDGFRA (platelet derived growth factor receptor alpha)
- PID1 (phosphotyrosine interaction domain containing 1)
- PLCE1 (phospholipase C epsilon 1)
- PLPBP (pyridoxal phosphate binding protein)
- POGLUT2 (protein O-glucosyltransferase 2)
- PRPF18 (pre-mRNA processing factor 18)
- PRPF4 (pre-mRNA splicing tri-snRNP complex factor PRPF4)
- PRPSAP2 (phosphoribosyl pyrophosphate synthetase associated protein 2)
- PTN (pleiotrophin)
- RNH1 (ribonuclease/angiogenin inhibitor 1)
- RPAIN (RPA interacting protein)
- SFRP1 (secreted frizzled related protein 1)
- SNX11 (sorting nexin 11)
- SULT1E1 (sulfotransferase family 1E member 1)
- TANK (TRAF family member associated NFKB activator)
- TAPBPL (TAP binding protein like)
- TCP11L1 (t-complex 11 like 1)
- TDRD3 (tudor domain containing 3)
- TGFBR2 (transforming growth factor beta receptor 2)
- TIMP3 (TIMP metallopeptidase inhibitor 3)
- TJAP1 (tight junction associated protein 1)
- TLE3 (TLE family member 3, transcriptional corepressor)
- TLE6 (TLE family member 6, subcortical maternal complex member)
- TNFAIP8 (TNF alpha induced protein 8)
- UBR7 (ubiquitin protein ligase E3 component n-recognin 7)
- WASHC3 (WASH complex subunit 3)
- YME1L1 (YME1 like 1 ATPase)
- ZKSCAN4 (zinc finger with KRAB and SCAN domains 4)
- ZSCAN12 (zinc finger and SCAN domain containing 12)

Down-regulated or lower (92):
- ADCY2 (adenylate cyclase 2)
- AGL (amylo-alpha-1,6-glucosidase and 4-alpha-glucanotransferase)
- AGO2 (argonaute RISC catalytic component 2)
- AKR1C1 (aldo-keto reductase family 1 member C1)
- ALDH18A1 (aldehyde dehydrogenase 18 family member A1)
- AMZ2 (archaelysin family metallopeptidase 2)
- AP1M2 (adaptor related protein complex 1 subunit mu 2)
- APOC2 (apolipoprotein C2)
- ARHGAP28 (Rho GTPase activating protein 28)
- ARID4A (AT-rich interaction domain 4A)
- ARID5B (AT-rich interaction domain 5B)
- ATP4A (ATPase H+/K+ transporting subunit alpha)
- ATP6V1D (ATPase H+ transporting V1 subunit D)
- ATP7A (ATPase copper transporting alpha)
- B3GALT1 (beta-1,3-galactosyltransferase 1)
- B4GALT7 (beta-1,4-galactosyltransferase 7)
- BATF (basic leucine zipper ATF-like transcription factor)
- BCLAF1 (BCL2 associated transcription factor 1)
- BRD4 (bromodomain containing 4)
- BTC (betacellulin)
- C6orf62 (chromosome 6 open reading frame 62)
- CA12 (carbonic anhydrase 12)
- CACNB1 (calcium voltage-gated channel auxiliary subunit beta 1)
- CCDC33 (coiled-coil domain containing 33)
- CCDC40 (coiled-coil domain 40 molecular ruler complex subunit)
- CCDC59 (coiled-coil domain containing 59)
- CCHCR1 (coiled-coil alpha-helical rod protein 1)
- CD7 (CD7 molecule)
- CDK5RAP3 (CDK5 regulatory subunit associated protein 3)
- CENPS (centromere protein S)
- CEP135 (centrosomal protein 135)
- COPZ2 (coat protein complex I subunit zeta 2)
- CPS1-IT1 (CPS1 intronic transcript 1)
- CRK (CRK proto-oncogene, adaptor protein)
- CSNK1G1 (casein kinase 1 gamma 1)
- CYB5R4 (cytochrome b5 reductase 4)
- CYP2A7 (cytochrome P450 family 2 subfamily A member 7)
- DCP1A (decapping mRNA 1A)
- DDX23 (DEAD-box helicase 23)
- DHRS2 (dehydrogenase/reductase 2)
- DHRS7 (dehydrogenase/reductase 7)
- DLG3 (discs large MAGUK scaffold protein 3)
- DSG2 (desmoglein 2)
- EHMT1 (euchromatic histone lysine methyltransferase 1)
- ELOVL5 (ELOVL fatty acid elongase 5)
- EPB41L2 (erythrocyte membrane protein band 4.1 like 2)
- EPO (erythropoietin)
- ESS2 (ess-2 spliceosome associated protein)
- FAM13A (family with sequence similarity 13 member A)
- FBN1 (fibrillin 1)
- FBP2 (fructose-bisphosphatase 2)
- FKBP4 (FKBP prolyl isomerase 4)
- FN1 (fibronectin 1)
- FNDC4 (fibronectin type III domain containing 4)
- GNPDA1 (glucosamine-6-phosphate deaminase 1)
- GRM5 (glutamate metabotropic receptor 5)
- GULP1 (GULP PTB domain containing engulfment adaptor 1)
- GYG2 (glycogenin 2)
- H4C4 (H4 clustered histone 4)
- HDGFL3 (HDGF like 3)
- HEBP1 (heme binding protein 1)
- HEMK1 (HemK methyltransferase 1, mitochondrial release factors N(5)-glutamine)
- ICAM1 (intercellular adhesion molecule 1)
- IL17RC (interleukin 17 receptor C)
- INHBE (inhibin subunit beta E)
- LOXL3 (lysyl oxidase like 3)
- LPGAT1 (lysophosphatidylglycerol acyltransferase 1)
- MCUR1 (mitochondrial calcium uniporter regulator 1)
- MICALL1 (MICAL like 1)
- MRPL19 (mitochondrial ribosomal protein L19)
- MRPS2 (mitochondrial ribosomal protein S2)
- NALF2 (NALCN channel auxiliary factor 2)
- NAXD (NAD(P)HX dehydratase)
- NCK2 (NCK adaptor protein 2)
- NIT1 (nitrilase 1)
- NOC2L (NOC2 like nucleolar associated transcriptional repressor)
- NOP14-AS1 (NOP14 antisense RNA 1)
- NOSIP (nitric oxide synthase interacting protein)
- NOTCH1 (notch receptor 1)
- NTRK2 (neurotrophic receptor tyrosine kinase 2)
- NUP133 (nucleoporin 133)
- OPLAH (5-oxoprolinase, ATP-hydrolysing)
- PRKACA (protein kinase cAMP-activated catalytic subunit alpha)
- PRKAR1B (protein kinase cAMP-dependent type I regulatory subunit beta)
- PSMD9 (proteasome 26S subunit, non-ATPase 9)
- PXN (paxillin)
- RALGDS (ral guanine nucleotide dissociation stimulator)
- RGS2 (regulator of G protein signaling 2)
- RPL39L (ribosomal protein L39 like)
- SLC37A4 (solute carrier family 37 member 4)
- TMEM242 (transmembrane protein 242)
- XBP1 (X-box binding protein 1)

Set: CPC003 HA1E 24H-way 170523-10.0
